# chloramphenicol

Organism: Homo sapiens
Source: DSigDB
Evidence: expression signature from Connectivity Map microarrays

Down in HL60 cells (5):
- ANP32A (acidic nuclear phosphoprotein 32 family member A)
- RAD23B (RAD23 nucleotide excision repair protein B)
- RCC1 (regulator of chromosome condensation 1)
- HIRA (histone cell cycle regulator)
- BAX (BCL2 associated X, apoptosis regulator)

Up in HL60 cells (1):
IL36RN

Down in MCF7 cells (1):
APP

Down in PC3 cells (1):
POLH
